Set: A-Vietnam-1203_CIP048_RG4-2004(H5N1)NS1trunc124_7day-MOI-10^3_None_GSE44445
Species: Homo sapiens
Database: Harmonizome dataset GEO Signatures of Differentially Expressed Genes for Viral Infections
Study: GSE44445
Link: http://www.ncbi.nlm.nih.gov/geo/query/acc.cgi?acc=GSE44445
Set type: virus perturbation
Association: gene-virus associations by differential expression of gene following viral infection
Measurement: gene expression by microarray

Increased expression (300):
MAJIN, TRAFD1, STAT1, ZNFX1, BMAL1, XAF1, HRH2, WASHC3, PARP10, KCNT2, GBP2, GSDME, DENND4C, IRF1, CFB, RMP64, TGFBI, GOLPH3, DUSP28, SYS1, MRPS30, NUFIP1, COPS5, WDR41, KIAA0232,
CD244, AKIRIN1, ZDHHC15, TBC1D14, PSMB8, GDAP2, IL18BP, PSMB9, UBE2L6, DNAJC16, GBP6, XRN2, DBNL, HLA-F, TOR1AIP1, SNX10, OAS3, C2, MARCHF1, ARPP19, ERAP1, SMUG1, COL9A3, ACP1, WDR26,
KLHL15, APOD, PSMA6, FBXO48, RAF1, COPB1, NEU1, IRF7, DTNBP1, YTHDF2, IL4R, ATF7IP2, ARMH2, MTOR, KIF5C, RTTN, NSMCE1, NNMT, TGM2, EIF4E2, BTN1A1, IQCJ, VCAM1, TRIT1, NIPA2,
HCK, PSMD13, TMEM140, GNAT1, GNPTAB, CLCNKA, RIPK1, DNHD1, MGAT4A, IRF9, CADM3, ADGRD1, ATP6V1H, IL36RN, NLRP12, CPSF4L, KCNJ16, GPR33, POLR1F, SLA, TINF2, HLA-A, STING1, TAPBP, ABTB3,
ADAMTS6, DOK1, HLA-G, AHCYL1, RNF31, LYSET, USP18, CDX2, AP3M2, TTC39B, FAM3B, TAP1, IFITM5, ACSM2A, AP3B2, IL20, MAD2L2, PIM1, TRIM6-TRIM34, DRD4, SAXO5, BATF2, RNF114, ABRAXAS1, SLITRK5,
XPA, TMEM52B, FYRD1, RAB7A, YPEL5, MLKL, RBMX2, GADL1, BGLAP, FAM167A, CEP57L1, TBX15, GTF2F1, C19orf81, HOXB9, VMA12, UBQLNL, IFI35, KCNK5, GBP7, VPS33A, C1orf53, FAM53A, LOC285423, GABRG1,
UBE2J2, TMEM229B, MAP2K1, MRPL47, PALM3, PREB, C17orf75, MCMBP, DMP1, URB1, VSX2, MRPL15, CHRNB3, PSME3IP1, RNF34, QTRT1, PPP2R2A, TEX10, KIF3B, ZBP1, MAIP1, SLC6A5, SAMD15, RNF115, MTFMT,
MUSK, HLA-E, MMS19, GNA13, BRDT, SPHK1, NEMP1, TAF7L, SMAD1, SOCS1, ATAD5, GSDMD, LHX8, TDRD1, INO80C, WARS1, KCTD3, HCCS, LGALS3BP, SDR9C7, FER1L5, FIGLA, SLC33A1, RASD1, RXFP2,
VSTM5, CNTN2, RNF19B, TECPR2, KLHL2, PCDH7, TMCO4, TNFAIP2, DHX58, PMCH, ADAR, GRAMD2B, STAT2, PLA2G7, KCNAB1, PRAM1, TAF5L, EGFR, VRK1, SPTLC2, APOL6, THSD7B, DOK2, KNG1, NT5C2,
KIRREL3, AMIGO3, GPR171, ACCSL, H2BW2, MS4A6A, IL18RAP, PSMD8, TTK, SLC25A28, SAXO1, RAB3B, IRGM, TDO2, OR11L1, C1R, FBXO42, AARS1, AUH, FOXD4, PIK3R5, ONECUT2, WHR1, CLEC5A, NCOA3,
IDO1, ZSWIM7, MPG, TREX1, NIPSNAP3A, SIX6, CACNA1H, DDX52, TLR7, TMEM183A, DDX43, TNFSF8, AK2, GOSR2, LIPE, ISG15, OR9A2, PKIB, OXSM, ST7L, NEIL2, FAM241A, ARPC5, PLRG1, OAS2,
OR4L1, TIPE3, RBM7, ZPBP, PNPLA7, FREM1, PITX2, ZC3HAV1, NT5C1B, IFI44, CYRIB, VPS4B, POLR3F, TNR, INSC, SYT4, MARCHF6, PANX1, PSMG4, SLC10A1, CAPZA2, STARD5, BRIP1, ST7, SF3B5

Decreased expression (300):
SAMTOR, LSM14A, MEX3B, MSL1, ZNF519, CIB2, STOX2, IGFBP3, VANGL2, PRRG1, ZNF22, DOCK7, ZEB1, GOLM2, STYX, BMP5, RAP2A, SOX11, GLP1R, RPL37A, CNTN6, CLPB, PCDH15, BRWD1, PHKB,
RPL35A, CD59, SLC4A5, TTC23, ARHGEF6, PLEKHH2, COX6A1, ZNF608, CAMK2A, SSR1, SLC5A12, EDDM3B, SPPL3, UHMK1, GNAS, NHLRC2, PPM1A, PTK2, SLC6A7, ZMYM6, TCAF1, DPP4, SFXN4, WTIP, CFAP20DC,
PURG, ARAP3, METTL3, CD207, PAG1, ITFG1, FAM120B, CNPY2, ACAD9, SHPRH, FAM43A, MYO16, FZD6, SLITRK2, PRKRA, TCEAL8, GSPT1, ATR, SMURF2, STXBP4, NMNAT2, SLC4A1, RUNX1T1, CD99L2, CEACAM18,
CDC26, MICAL2, SIKE1, ANGPTL1, GANC, MRPS21, SRR, INPP5F, FAT3, LYZL4, SRMS, DLL4, ARHGAP20, EGR3, UHRF2, MYL6, SENP8, SLAIN2, ASB15, FOXF2, ACER1, MYPOP, PRKAG2, ARMCX1, COLEC10,
GDI2, LEFTY1, GSK3B, FCHSD2, TPRG1, IFT20, MSH2, ANAPC10, MAFA, ZSCAN20, TMED6, RP1, TTC3, SYPL1, MTMR4, ARL15, LMNTD1, CCDC85B, PRRC2B, ITPR2, OGT, DDX17, USP48, CCDC157, TSLIG2,
HNRNPR, CABP2, UBE2E2, DGUOK, CTHRC1, TTC21B, ZNF567, STMN2, SMS, DRC2, TIAL1, ABI2, CNGA1, SLC25A21, SMO, ZNF426, TAS2R4, PTGR2, IL12A, FHIP2A, QSER1, NCK2, ATP2A3, UBE2W, UBE2H,
PXDN, TRIM23, SALL2, HEMGN, KCNF1, POLG, GDPD3, UEVLD, SLC39A10, NDUFC1, PRSS36, NR2F2, PTER, BEND4, MYH3, CSNK2A2, PTH2R, MAGIX, RPL10, CRLF3, RBM4B, BICD2, NEK3, AKTIP, BMX,
DCUN1D2, LRRN2, RAB14, COL6A6, ESPNL, TMEM38A, WASF3, CCDC66, MBNL2, SOWAHA, PRTG, DGKE, BCAP31, CDH4, LRIT2, PRICKLE1, ACP6, ZNF449, CIAO1, PGAP1, KLHL17, TMEM184C, KRR1, GPR45, KLHL14,
CLK3, ZNF251, NFIA, APOB, MATCAP1, RGS9, DHRS13, MAP4K3, ALG6, FBXL18, SLC35F3, GUCY2D, GGCX, MBTPS1, SYT14, RASSF8, PDS5B, TMEM100, NKAIN1, ARK2C, UNC45A, PHYHIPL, GAP43, EML1, CD151,
ZNF266, ANKRD34C, NEGR1, PRICKLE3, NAALAD2, LSAMP, SIPA1L2, TMTC2, IL23R, BPTF, UBQLN2, BRD10, TYR, SERTM1, ZFP14, OAZ2, N4BP2, RNF207, RUBCN, NOL7, AMOT, FAM162A, ZFHX3, RIT1, PLIN3,
USP34, RC3H1, NANP, XPOT, ABHD18, LBX2, KIF5A, PRR29, SIRT5, SP8, ZC3HAV1L, MSL3, PREP, CBFA2T2, CASD1, CRABP1, ATAT1, ZBTB44, SERTAD2, DYNLL1, IFT80, OCRL, AASDH, MKKS, DNAJC5B,
STAU2, RPL38, L3HYPDH, FAM171A2, MRPL24, MAOA, PRKCE, C5orf52, MEOX2, CLASP2, VDAC1, UGT8, SLC38A9, CPNE5, JCAD, OLFML2A, GLI1, CPB1, SFMBT2, SNX22, PRUNE1, CYP2C8, SCN2A, MIB1, HPCAL4
